Organism: Homo sapiens
Source: Enrichr library L1000 Kinase and GPCR Perturbations
Set type: genes differentially expressed after knockdown, knockout, mutation or overexpression of the named gene
Resource: https://clue.io/

Up-regulated or higher (300):
ABCC9, ACAN, ACSL6, ADAMTS6, ADCY9, ADD2, ADRA1A, AFDN, ALX3, APC2, APOC4, ASIC3, ATP2B3, AVPR1A, B3GALT5, BBS9, BCL2, BMP3, BSDC1, BTRC, CA7, CACFD1, CACNA1B, CAMTA2, CCDC177,
CCDC82, CCKAR, CCL1, CCNT2, CCR9, CD300C, CDH20, CDH22, CDH7, CDK10, CDK20, CEACAM3, CEND1, CFAP410, CHAT, CHP2, CHRNA10, CHRNG, CNOT4, CNTN2, CPN2, CPNE6, CREB3L1, CRHR1, CRLF2,
CRYBB1, CRYGA, CUL7, CYP4A22, DAGLA, DCAF4, DDX23, DHDDS, DHODH, DKFZP434A062, DKFZP434C153, DMC1, DOC2A, DOT1L, ECE2, EDDM3A, EFR3B, EIF4E2, EMX1, EN1, EPOR, ERMAP, ETV3, F11, FAM204A,
FAN1, FBXO22, FGF16, FLJ20712, FTSJ1, FUT5, GADD45GIP1, GAS8-AS1, GCKR, GIGYF2, GON4L, GPR12, GPR173, GPR45, GRIK3, GRIK5, GUCY2F, H2AP, H4C7, HAND2, HAO1, HDAC6, HES2, HFE, HGFAC,
HLA-DOA, HNRNPM, HRH4, HTR1D, ICOSLG, IFNA7, IGSF9B, IL18BP, IL1B, IL22, IL36R, IL9R, INE1, INHBC, IRAG2, IRGQ, ITGAM, ITIH4, JPH2, KCND3, KCNE1, KCNH1, KCNJ5, KCNMA1, KCNQ3,
KDM4C, KIAA0319, KIAA1614, KIAA1654, KIF17, KIF3C, KIR2DS4, KLF17P1, KLHL25, KLHL35, KLK14, KLKB1, KMT2D, KRT19P2, LINC01711, LINC02249, LOC100131532, LOC647070, LOC79999, LOC92249, LRIG2, LRRN2, LTF, LY6G6E, MAGEF1,
MAML3, MAP3K13, MAPK4, MASP2, MBTPS1, MC5R, MECP2, MEF2A, MGAT3, MIR600HG, MKRN3, MPIG6B, MPPED1, MSH4, MSI1, MTF1, MTNR1B, MTRF1, MYL6, MYLK3, MYT1, NCAPH2, NCLN, NCR2, NDOR1,
NECAB2, NEU2, NEURL1, NEUROG3, NFKBIE, NOP16, NOVA2, NPVF, NUS1P3, OMP, OR10J1, OR11A1, OR2S2, OR3A1, OR3A3, OR5I1, OR7A10, OR7A17, OR7C1, OSBPL2, OTOF, OXT, PAPPA2, PARP6, PCDHA3,
PCDHGA9, PDE12, PDE4C, PDE7B, PHEX, PHF2, PHLDB1, PITPNM3, PKDREJ, PLEKHA6, PLEKHG3, PMFBP1, POFUT2, PPBPP2, PPIL6, PPP4R4, PRAMEF12, PRG3, PROZ, PRPF40A, PRPH2, PRR34, PSMD11, PTGER1, PXDC1,
RABGGTB, RAD17, RAI14, RAP1GAP, RASAL2, RCVRN, RFX3, RGS12, RGS7, RHCE, RHD, RNASE1, RPL13, RPL19, RPL37, RPL39, RPS23, RPS28, RPUSD2, RRH, RSU1, RUSC2, SART3, SCN11A, SCNM1,
SEC14L3, SEC24D, SEC63, SHISAL1, SIX2, SKIC2, SLC16A8, SLC1A6, SLC66A3, SLC6A9, SNAPC4, SNTG2, SPIN2A, ST3GAL1, ST8SIA3, SYN3, SYT12, TAF1C, TCF20, TFR2, THPO, TM9SF2, TMEM127, TMEM143, TMEM8B,
TMPRSS5, TNK1, TRIM10, TRIM3, TRMT1, TRPC2, URB1, USP10, USP2, VDAC1, VPS13C, VPS53, VWA7, WDR59, WNT2B, WRNIP1, WSCD2, XKR8, ZC3H15, ZNF221, ZNF460, ZNF589, ZNF778, ZNF816, ZZEF1

Down-regulated or lower (300):
ABHD14A, RBMXL2, TRGV5, UNC93A, CNOT1, WDR83OS, SRY, MAN1A2, ADAM2, H4C13, MFAP3, CUL2, GUCY1B2, RCC1L, RPL32, HAND1, MYH15, HTR5A, SGPL1, CMTM6, TRBV10-2, MTFR1, NPY2R, LOC100130331, WDCP,
ORMDL2, SETD3, SNTB1, OPRM1, LNPEP, FOXD2, BRDT, PRKN, KCNA3, GPR31, NCAPD2, PIK3R4, CALCR, MAS1, CDC25C, SNTB2, DPY19L4, KLC1, UQCRQ, IGH, KRT83, NCKIPSD, TARBP2, OR3A2, TUFM,
FBXO24, DCAKD, ACSM1, MPP3, ITCH, GGCX, EIF5A2, EML3, PCIF1, ATG2B, RPL7, F2RL2, NACA2, P4HA2, PIN1, H2BC14, UBE2NL, PPIA, RCHY1, AP4S1, ATP6V0D1, RPN1, ING1, USP7, FKBP2,
KCNK7, KLF12, RPS14, PIWIL1, RPL36AL, PRDM2, LOC644450, GEMIN8, SLC2A8, JAK3, PARG, CORO1C, RUNX2, MLH3, DCC, RPS6KA4, IFNA10, ITGAE, RBBP4, CDKAL1, KLHL22, RERE, TEX13A, CDK2, ATF7,
WNT16, MTMR4, NRG2, HS3ST3B1, UBQLN3, ACRV1, IL21R, BLVRA, EDAR, PTPN12, SBNO1, HNRNPR, SEMA3A, CYLC2, ABCD2, LGALS13, SCAND2P, DIO3, DLX4, RPS18, PXN, OR52A1, MRPS16, MOB1A, UCP3,
PANK4, NUMA1, KCNA4, THRAP3, CBL, NDUFA2, STUM, TDRD3, QSOX1, ARIH2, ZNF324B, RPL41, NBR1, SMAD9, GTF2A2, RPS3A, TRAV8-3, AKAP4, EEF1A1, WASHC3, PREX2, ADAMTSL4, RLBP1, LRRC37BP1, SLC35F6,
WIPF1, RANBP17, PHF7, GK2, LGALS1, NOS1, DNAJB12, VN1R1, SHTN1, LOC730227, AMOT, HNF1B, ANXA2, KIAA0586, SORT1, MRPS18C, CTPS2, ETV7, GTF2H5, LDHAL6B, PRKAA2, MYL10, HIPK3, PHAF1, S100A13,
HCRTR1, PRPS1L1, SSNA1, CARHSP1, IMPG2, TOP1, BRD8, MRE11, GSG1, CDC14A, NABP1, COX8A, RBBP9, ATG10, TBX5, THTPA, SAP30, TMEM97, LINC00474, TOMM22, STARD8, USH2A, BPNT1, CT62, LDHB,
RPLP1, TYW1, CCNB1, TMCO1, ARK2N, PSG1, MKRN2, RUVBL1, OR2B2, HOXA10, FOXL1, ADAM5, ARHGAP28, PKN2, AKR7A2, KAT8, KMT5A, ZNF646, KLHL29, MAGOH2P, SLC12A4, SBNO2, B3GALT1, ST8SIA2, BIN3-IT1,
RPL13A, KRT38, ATXN3, SLC5A2, FAABTP, PAX3, PIGO, HYAL4, CAVIN2, MAP3K9, GABRR1, NT5C2, PPP3CB, TCF3, DDX47, C13ORF41, IARS2, DRD3, MAPKAPK3, NAGA, CCDC30, CNP, TSNAX, ADAM3A, RPL30,
CFL1, VDR, DHX15, MAGEC3, RPS10, HIF1AN, TMED10, NRAS, TWF2, NR2C2, POLR2L, PLA2G2F, ADAM19, STAMBP, FAM66D, TRD, NDUFA9, BCAS3, ACSBG2, NUDT7, MYEF2, GPR25, CDK13, GJB3, HSD3B1,
PAF1, TBX1, HTR7P1, FAM149B1, RPS29, TRIM62, C2orf42, PIK3CB, ZNF407, ELAC1, RPS12, ZNHIT2, ZFX, RAB7A, MBD2, PBOV1, MTMR8, EPB41L2, ZSCAN12, MRPS14, PSMD14, SSBP1, RPS15A, VPS45, ADAM20

Gene list: ESR2 knockdown 96h A375
